Organism: Mus musculus
Source: Enrichr library HDSigDB Mouse 2021
Set type: gene signatures collected for Huntington's disease research
Resource: https://www.hdinhd.org/

Genes (15):
Calb1 Chrna2 Crlf1 Fam81b Galnt14 Gpr6 Gpr88 Mme Ndst3 Pdyn Penk Slc13a4 Slit3 Snx20 Ttr

Set: Markers Of Globus Pallidus, External Segment In Globus Pallidus PMID22996553
Study: PMID:22996553
